Organism: Homo sapiens
Source: CM4AI KOLF21J CRISPRi Gene Perturbation Atlas, Harmonizome

Up-regulated genes (223):
ABCB11, ABCC10, ADAD2, ADAM10, ADRB2, ALOX5, ANGPTL6, ANKRD34A, ANKRD35, AP3M2, AQP7B, ASB10, ASB12, ASIC4, ATF6B, B3GNT4, BEGAIN, BPIFC, C10orf67, C17orf100, C1QL3, C2orf66, C8orf48, CALML6, CASQ1,
CASQ2, CBFA2T3, CCDC154, CCM2L, CD19, CDK16, CDKN2B, CELF6, CEP295NL, CFAP45, CHADL, CIDEA, CILK1, CLCNKB, CLEC17A, CLNS1A, CNTF, CNTFR, CNTNAP1, COPZ2, COX5B, CSF2RB, CTTN, CYP26A1, CYP2C9,
DAO, DAPL1, DAW1, DCAF12L2, DMRT1, DNAH7, DUSP9, EBI3, EFCAB12, EHD4, EID1, ENO2, EP400, ESRRA, EZHIP, FAM167A, FAM216B, FAM237A, FAM246C, FBXO39, FGF17, FIBIN, FNDC8, FOXN4, FRK,
GAL3ST2, GALNS, GALNT15, GATA3, GJA1, GNAT3, GOLGA6D, GPAA1, GPATCH1, GPR35, GPR55, GPR75, GRAPL, H2BW2, HNF1A, HTR7, IFITM5, IFRD2, IGFBP7, INSYN1, IQCJ, ITGA11, KCNH6, KCNK7, KLHL41,
LACTB, LAMP5, LILRB5, LOC122455342, LOC122539214, LOC124909439, LRG1, LRRC14B, LRRC69, LTB4R2, LURAP1L, LZIC, MAP1LC3C, MAPK11, MAS1, MBNL3, MGAM2, MLN, MORC1, MROH5, MS4A12, MTMR4, MYO10, MYOCOS, NBN,
NEU4, NEUROD2, NFILZ, NHLRC1, NLRP3, NMUR2, NOTCH2NLA, NR1H4, NT5E, NTMT1, NUTM2B, NYAP2, OPA3, OR10AG1, OR51I2, OSTN, OTOS, OXER1, P2RX7, PABPC4L, PCDHGA2, PCDHGB5, PCYT1B, PERM1, PIGP,
PIP, PIWIL1, PLAAT2, PLEKHA5, PRDM16, PRICKLE4, PROP1, PTGER2, PXT1, RGS4, RGS8, RHOXF2, ROPN1L, RPAP1, RPLP0, S100A2, SACK1A, SAP30BP, SCG2, SHMT2, SLC23A3, SLC2A2, SLC2A5, SLC35G6, SLC36A2,
SLC37A3, SLC60A1, SMIM34, SMIM38, SNF8, SNTN, SOST, SP4, SPATS2, SSTR1, STK31, STK32A, TAF4, TAF9B, TAS2R19, TBC1D3L, TCEANC2, TEX12, TEX38, TGM4, TGM7, THBD, TIAL1, TIMD4, TMC3,
TMPRSS13, TMPRSS3, TOMM40L, TPPP2, TRARG1, TRH, TRIM71, TRPC7, TRPM5, TTR, UGT1A7, USF2, USP26, VPS26A, WEE2, XCL1, XPNPEP2, ZBTB8B, ZIM2, ZNF213, ZNF366, ZNF560, ZNF705D

Silenced gene: DLC1
